Organism: Homo sapiens
Source: Enrichr library LINCS L1000 Chem Pert Consensus Sigs
Set type: genes differentially expressed after treatment with a drug or compound
Resource: https://maayanlab.cloud/sigcom-lincs/#/Download

Up-regulated or higher (250):
ABHD2, ACOT9, ACSL1, ACTA2, ACTG2, ACTL6A, ADIRF, AK5, ALDH1A3, AMDHD2, ANXA5, AP2M1, APOD, APOLD1, ARHGAP29, ARPP19, ATG3, ATP6V1D, AXL, BAG2, BIK, BIRC2, C1QBP, C3AR1, CACYBP,
CALD1, CALHM2, CAMK1, CANT1, CAP2, CAPN2, CAST, CBX1, CCKBR, CCN2, CD14, CD163, CD34, CDC20, CDC42EP3, CDC45, CDCA3, CDCA4, CDK14, CHGA, CHORDC1, CHRM3, CLDN8, CNN1, CNN3,
COLEC12, COMP, COPS7A, COQ8A, CP, CPE, CRK, CRYBG1, CSRP1, CTBP2, CTSZ, CX3CR1, CXADR, DALRD3, DEGS1, DEK, DES, DIO2, DKK1, DOCK4, ECI2, EFNB2, EIF3I, ENC1, ENO2,
ENPP2, EPHA3, FABP7, FHL1, FN1, FRZB, FXR1, FXYD6, G3BP1, GABRP, GHR, GIMAP4, GPM6B, GPRC5A, HMGB2, HNMT, ID3, IER5, IGFBP4, IL10RB, IMPDH2, ISG20L2, ISLR, ITGAM, KCTD12,
KIF5B, KLF10, KRAS, KRT17, KRT19, KRT7, LPP, LRRN3, LTBR, LTF, MAB21L2, MARCKS, MB, MBOAT7, MCL1, ME2, MED1, MEF2C, MFAP2, MGP, MMP9, MRPL44, MSMB, MX1, MXRA8,
MYBPC1, MYL1, MYL9, NCALD, NDUFA5, NEBL, NFATC3, NIP7, NKX3-1, NPR3, NPY, NR1D2, NRN1, PALLD, PAMR1, PAPSS1, PAPSS2, PBK, PCSK1N, PCTP, PDE4B, PDE4DIP, PDIA3, PDLIM3, PEA15,
PFN2, PID1, PIP, PKIA, PLA2G2A, PLA2G7, PLAT, PLAU, PLEK2, PLEKHA5, PLK1, PLPP3, PLSCR3, PLXNA2, PNKP, PNPO, PODXL, POSTN, PPID, PPP3CA, PRELP, PRKCD, PROM1, PSCA, PTGS2,
PTPRN2, QDPR, RAB14, RAPGEF4, RARRES1, RBM48, RCAN2, RDX, REEP1, RGL1, RGS4, RHOBTB3, RNF167, RPS6KA1, S100A2, SCRG1, SDC2, SERPINA3, SERPINI1, SFRP1, SH3BGRL, SIM2, SKAP2, SLC16A3, SLC1A3,
SLC25A11, SLC4A4, SLIT2, SMARCD2, SMTN, SMURF2, SNAP25, SNX10, SNX11, SORBS2, SORD, SPA17, SPARCL1, SPATS2L, SPP1, SRPX2, STEAP1, STMN2, SYNM, TAGLN, TATDN2, TGFB1I1, TGFBI, THBS1, THBS4,
TIPIN, TM9SF3, TMEM100, TMEM123, TMEM14A, TMEM204, TMEM47, TOMM20, TRIB2, TRIM8, TRIP13, TSPYL5, TTN, UAP1, UBB, UBE2E3, UQCRC2, USP13, VSIG4, WIF1, WSB2, YIPF5, ZBTB38, ZKSCAN1, ZWILCH

Down-regulated or lower (249):
ABCA1, ACAD8, ACO1, ADA2, AFF1, AHSP, AIM2, AKAP17A, AKR1B10, AKR1C3, ALAS2, ALDH1A1, AQP1, BAZ2B, BCL11B, BEX4, BLVRB, CA12, CACNA2D2, CAVIN2, CCL5, CD37, CD55, CD69, CD7,
CDC34, CDKN1A, CEACAM5, CEMIP, CHST2, CLC, CLCA2, CLU, COBLL1, COL18A1, COX6B1, CPA3, CSAD, CST7, CSTA, CUX1, CXCL13, CYBA, DAPK1, DEFB1, DHCR24, DHCR7, DHRS2, DLK1, DNAJA3,
DNAJC12, DNASE1L3, DNM1L, DPM3, DPP4, EGFL6, EIF2AK3, EIF5A, ELOB, F2RL1, FABP5, FAM117A, FAT2, FBXO11, FNBP4, FOSB, FZD5, G6PD, GABRE, GALNT2, GALNT7, GEM, GNAS, GNG11, GPC4,
GRK5, HAL, HBB, HBD, HERPUD1, HGF, HK2, HMG20B, HMGCR, HS3ST3A1, HSPB8, IFITM1, IGFBP2, IKZF1, IL2RG, IL32, IL36G, IMPA2, INSIG1, ITGA4, ITGAE, ITK, ITM2A, ITM2C, JARID2,
KANK1, KAZN, KDM7A, KLF4, KLHL21, KRT1, KRT16, KRT6A, LAPTM4B, LBH, LCN2, LEPR, LGR4, LIMA1, LPIN1, LRRC17, LSM1, LSM7, LY96, MACF1, MAN2A1, MAP2K2, MAP3K7CL, MAST4, ME1,
MED13L, MEIS1, MFSD12, MGLL, MGRN1, MINPP1, MN1, MOSPD1, MPO, MPZL2, MS4A3, MT1X, MYB, MZB1, NFE2, NHERF1, NOTCH2NLA, NPC1, NTS, OBSL1, OFD1, OPN3, PAN2, PCMTD2, PCNA,
PDE10A, PDGFC, PDZK1IP1, PELI2, PF4, PGD, PGGHG, PHKA1, PHLDA2, PLAAT1, PLAAT4, PLAC8, PLAGL1, PLCB4, PLCXD1, PLIN2, POLR2L, POR, PRAME, PRG2, PSME2, PVALB, PYGB, QPRT, RASGRP1,
RESF1, REV1, RHOBTB1, ROBO1, RPS26, RRBP1, RREB1, RRP12, RRS1, RUBCNL, S100A12, S100A7, S100A8, S100A9, SC5D, SCAND1, SCD5, SCGB2A1, SCN3A, SEC24A, SELENOP, SERPINB2, SERPINB4, SERPINB7, SGK1,
SIAH2, SIK1, SINHCAF, SLC19A2, SLC2A1, SLC30A1, SLC7A5, SLC7A8, SLCO3A1, SLPI, SOX11, SPINK2, SPRR1A, SPRR1B, SPRR2B, SPTSSA, SQLE, SSBP2, SSR4, ST18, STK26, TAP1, TASP1, TENT5A, TEX10,
TFPI, TIPARP, TNC, TNFAIP8, TNFRSF25, TNFSF4, TPD52L1, TPSAB1, TPSB2, TUBB6, TXNDC9, UBR4, ULK1, UQCR11, USO1, USP47, UXS1, WASHC4, WT1, XK, YPEL5, ZMYM2, ZMYND8, ZNF750

Gene list: JNJ-16259685
